Organism: Mus musculus (genes given as human orthologs)
Source: Harmonizome dataset RummaGEO Drug Perturbation Signatures
Set type: drug perturbation
Association: gene-drug perturbation associations by differential expression of gene following drug perturbation
Measurement: gene expression by RNA-seq

Increased expression (95):
- ABCF3 (ATP binding cassette subfamily F member 3)
- ADISSP (adipose secreted signaling protein)
- AP1S2 (adaptor related protein complex 1 subunit sigma 2)
- ARAF (A-Raf proto-oncogene, serine/threonine kinase)
- B4GAT1 (beta-1,4-glucuronyltransferase 1)
- BBS5 (Bardet-Biedl syndrome 5)
- C2CD5 (C2 calcium dependent domain containing 5)
- CADM1 (cell adhesion molecule 1)
- CARMIL2 (capping protein regulator and myosin 1 linker 2)
- CBARP (CACN subunit beta associated regulatory protein)
- CCDC148 (coiled-coil domain containing 148)
- CCDC6 (coiled-coil domain containing 6)
- CDH13 (cadherin 13)
- CELF6 (CUGBP Elav-like family member 6)
- CEP131 (centrosomal protein 131)
- CIT (citron rho-interacting serine/threonine kinase)
- CKMT1B (creatine kinase, mitochondrial 1B)
- CRH (corticotropin releasing hormone)
- CTNND2 (catenin delta 2)
- CUL7 (cullin 7)
- CYB561 (cytochrome b561)
- CYB5R1 (cytochrome b5 reductase 1)
- DCC (DCC netrin 1 receptor)
- DENND6B (DENN domain containing 6B)
- DGKB (diacylglycerol kinase beta)
- DLX6 (distal-less homeobox 6)
- DYNC1LI2 (dynein cytoplasmic 1 light intermediate chain 2)
- FST (follistatin)
- GABRA2 (gamma-aminobutyric acid type A receptor subunit alpha2)
- GAP43 (growth associated protein 43)
- GCHFR (GTP cyclohydrolase I feedback regulator)
- H2AX (H2A.X variant histone)
- HCFC1 (host cell factor C1)
- HERPUD1 (homocysteine inducible ER protein with ubiquitin like domain 1)
- HNRNPA1 (heterogeneous nuclear ribonucleoprotein A1)
- HNRNPH1 (heterogeneous nuclear ribonucleoprotein H1)
- HS6ST2 (heparan sulfate 6-O-sulfotransferase 2)
- HSP90AB1 (heat shock protein 90 alpha family class B member 1)
- KANSL3 (KAT8 regulatory NSL complex subunit 3)
- KCTD8 (potassium channel tetramerization domain containing 8)
- KLF5 (KLF transcription factor 5)
- KRT6A (keratin 6A)
- LDHA (lactate dehydrogenase A)
- MAGEE1 (MAGE family member E1)
- MCTS2 (MCTS family member 2)
- MDH1 (malate dehydrogenase 1)
- MEGF8 (multiple EGF like domains 8)
- MRPL22 (mitochondrial ribosomal protein L22)
- MSX1 (msh homeobox 1)
- MTCH1 (mitochondrial carrier 1)
- N4BP3 (NEDD4 binding protein 3)
- NKX2-1 (NK2 homeobox 1)
- NYAP1 (neuronal tyrosine phosphorylated phosphoinositide-3-kinase adaptor 1)
- OPRK1 (opioid receptor kappa 1)
- OVGP1 (oviductal glycoprotein 1)
- P2RY1 (purinergic receptor P2Y1)
- PCDH17 (protocadherin 17)
- PCMT1 (protein-L-isoaspartate (D-aspartate) O-methyltransferase)
- PNISR (PNN interacting serine and arginine rich protein)
- PPP1R9A (protein phosphatase 1 regulatory subunit 9A)
- PRKACA (protein kinase cAMP-activated catalytic subunit alpha)
- RANGAP1 (Ran GTPase activating protein 1)
- RGS2 (regulator of G protein signaling 2)
- RTL1 (retrotransposon Gag like 1)
- SEC14L3 (SEC14 like lipid binding 3)
- SEMA3E (semaphorin 3E)
- SEMA4F (ssemaphorin 4F)
- SLITRK5 (SLIT and NTRK like family member 5)
- SNRPN (small nuclear ribonucleoprotein polypeptide N)
- SOSTDC1 (sclerostin domain containing 1)
- SYNPO2 (synaptopodin 2)
- TAF1A (TATA-box binding protein associated factor, RNA polymerase I subunit A)
- TCAF1 (TRPM8 channel associated factor 1)
- TCHHL1 (trichohyalin like 1)
- TENM2 (teneurin transmembrane protein 2)
- TH (tyrosine hydroxylase)
- THRB (thyroid hormone receptor beta)
- TMEM130 (transmembrane protein 130)
- TPI1 (triosephosphate isomerase 1)
- TRAK2 (trafficking kinesin protein 2)
- TRAPPC14 (trafficking protein particle complex subunit 14)
- TRIP11 (thyroid hormone receptor interactor 11)
- TRO (trophinin)
- TSPYL2 (TSPY like 2)
- TSPYL4 (TSPY like 4)
- TTC14 (tetratricopeptide repeat domain 14)
- TTC9 (tetratricopeptide repeat domain 9)
- UCHL1 (ubiquitin C-terminal hydrolase L1)
- UFSP1 (UFM1 specific peptidase 1)
- UNC13C (unc-13 homolog C)
- VAX1 (ventral anterior homeobox 1)
- WRNIP1 (WRN helicase interacting protein 1)
- ZBTB11 (zinc finger and BTB domain containing 11)
- ZCCHC12 (zinc finger CCHC-type containing 12)
- ZFHX2 (zinc finger homeobox 2)

Decreased expression (581):
ABCC3 ABCC9 ABHD4 ABHD5 ACSBG2 ACSM4 ACTC1 ACVRL1 ADAMTS1 ADAMTS4 ADAMTS7 ADAMTSL1 ADAMTSL3 ADAMTSL4 ADAP2 ADCY10 ADD3 ADGRE1 ADGRF5 ADGRL4 ADIPOR1 AEBP1 AFAP1L1 AGPAT5 AGPS
AK3 ALDH1L2 ANKRD13A ANKRD44 ANKRD66 ANXA13 ANXA4 APBB1IP APCDD1 APOD AQP4 ARHGAP25 ARHGAP31 ARHGAP45 ARSG ART1 ASPA ASPG ATG7 ATP13A5 ATP6V0A2 ATXN7 AXL B4GALT1 BCAS1
BCL3 BFSP2 BHLHE40 BIK BIN2 BMI1 BMP2K BMPR1A BNIP3L BRD7 C1QA C1QB C1QC C1QL1 C3AR1 CA2 CA4 CA8 CAMK1 CASR CCDC88B CCNG1 CD14 CD180 CD19
CD22 CD34 CD48 CD53 CD68 CD82 CD84 CD9 CDC42EP2 CDKN1A CDR2L CEBPA CHMP1B CHRDL1 CILK1 CLDN11 CLEC7A CLN8 CMTM6 CNOT6L CNP CNTN2 COL11A1 COL20A1 COL9A3
CSF1R CSF2RB CSPG4 CSRP1 CTDSP1 CTDSP2 CTSA CTSD CTSH CTSK CTSO CTSS CUX2 CX3CR1 CXCL13 CXCL14 CYFIP1 CYLC1 CYP4B1 DAB1 DACT1 DAZAP2 DCSTAMP DDHD1 DDR1
DESI1 DKKL1 DLL3 DMPK DOCK1 DOCK2 DOCK5 DPY19L1 DSC1 EDEM2 EEF1A1 EFCAB14 EFEMP1 EHD1 EMC3 EMID1 ENG ENPP4 ENPP6 ENTPD1 EPCAM EPHA2 EPHX1 ERBB3 ERBIN
ERMN ERMP1 EVI2A F11R FA2H FAM163B FAM178B FAM53B FBXO8 FES FGD2 FGF1 FGFR4 FGL2 FIGN FLI1 FMN2 FMNL3 FOXA3 FOXD1 FRMD4B FRMD8 FRMPD2 FRZB FYB1
GAB1 GABRR1 GALNT10 GALNT6 GAS6 GATA3 GATAD2A GATM GJB1 GJC3 GLTP GM2A GNA15 GOLM1 GPD2 GPER1 GPR143 GPR15LG GPR17 GPR18 GPR37 GPR84 GSN HAVCR2 HCAR2
HCK HCLS1 HEATR4 HEG1 HEXB HHEX HIC1 HMGB4 HOXA1 HPGD HPGDS HPSE HR HRCT1 HS1BP3 HSPB2 HVCN1 ICAM2 IFNAR1 IGFBP7 IGFN1 IKZF1 IL10RA IL12RB1 IL16
IL1A IL1B IL1RAP IL21R IL33 IL4R INAVA INPP5D INSC IRF9 IRX5 ITGAM ITGB2 ITGB5 ITGB8 ITM2B ITPK1 ITPRIPL1 JAK3 JAM3 JCHAIN KANK1 KCNJ10 KCNK15 KIAA0930
KIF13B KLF3 LAG3 LAMP2 LAPTM5 LCP1 LCP2 LGI3 LGMN LHFPL2 LIMS2 LINC02268 LIPH LITAF LOXHD1 LPCAT2 LPXN LRG1 LRRC69 LRRN1 LSR LY9 LYL1 LYN LYSMD3
MAEL MAFB MAG MAP3K20 MAPKAPK2 MARCHF8 MATN1 MATN4 MBOAT2 MBP MCAM MDFIC2 MERTK MFSD1 MICALL1 MIDN MLANA MLPH MMP2 MOB3B MOG MPZL1 MRC2 MSTN MTDH
MTMR10 MTMR11 MUC2 MYO1F MYRF NAALAD2 NCALD NCF1 NCKAP1 NCKAP1L NDRG1 NECAB3 NEDD1 NEK7 NEK9 NEU4 NFAM1 NFASC NFIX NHLRC2 NKX6-2 NKX6-3 NLRP1 NOS2 NPTX1
NPW NPY1R NPY4R NR3C1 NR5A1 OLFML1 OLFML3 OLIG1 OLIG2 OPALIN ORC1 OTOP2 OTUD7B P2RX4 P2RY12 P2RY13 P2RY6 PABPC1 PACS2 PADI2 PAQR6 PARVG PCDH15 PCYT1A PDE5A
PDE8A PDGFRA PDLIM1 PDLIM2 PEBP4 PEX5L PGC PGCKA1 PGLYRP1 PHLDB1 PHLDB3 PIK3AP1 PIK3R1 PLA2G15 PLA2G4A PLAC8L1 PLCG2 PLD1 PLD4 PLEK PLEKHA1 PLEKHA4 PLEKHB1 PLEKHO2 PLG
PLK5 PLLP PLOD1 PLS1 PLXDC2 PLXNB3 PMAIP1 PMP22 POFUT3 POP4 PPFIBP1 PRDM8 PRKCQ PRKD3 PRPS2 PRR18 PSRC1 PTAFR PTBP3 PTGS1 PTPN14 PTPN3 PTPN6 PTPRC PTPRO
PXDC1 PXN QKI RAB31 RAB5C RAF1 RAPGEF3 RASGRP3 RASSF2 RBM20 RBM7 RCSD1 RCVRN RD3L RERG RGS5 RHOG RHOH RHOJ RIN2 RNASE13 RNASE4 RNF125 RNF13 RNF141
RNF144A RNPEPL1 ROPN1 RPS6KA1 RTKN RTKN2 RUNX1 S1PR5 SALL1 SASH3 SBNO2 SCARB2 SCIMP SCIN SCRG1 SDC3 SEL1L3 SELENOP SELPLG SEMA3D SEMA4D SEPTIN4 SERINC3 SERINC5 SETBP1
SFRP5 SGCB SH3BP2 SH3BP4 SH3D19 SH3GLB1 SHC4 SHISAL2A SLA SLAIN1 SLC11A1 SLC12A2 SLC17A7 SLC25A18 SLC29A3 SLC35A4 SLC38A2 SLC43A2 SLC43A3 SLC44A1 SLC52A3 SLC9A9 SLCO2B1 SLCO5A1 SLPI
SMIM43 SMNDC1 SNORC SNX22 SNX33 SNX5 SOWAHC SOX1 SOX10 SP100 SPAAR SPI1 SPMAP1 SPRY1 SPSB1 SSMEM1 ST14 STAB1 STAT6 SUSD5 SYNGR2 SYTL2 TAGAP TBC1D5 TBCCD1
TBX15 TBXAS1 TEAD4 TENT5C TFAP2D TFPI TG TGFB1 TGFBR1 TGFBR2 THEM5 THOC5 TIGD4 TIPE2 TLE3 TLR2 TLR7 TM7SF3 TMA16 TMC6 TMEM119 TMEM140 TMEM144 TMEM167A TMEM176B
TMEM229A TMEM268 TMEM278 TMEM86A TMPRSS3 TNFAIP6 TNFRSF1A TNNI1 TNNT1 TNPO1 TNS3 TOR1AIP1 TP53INP1 TPRN TRAF4 TREML2 TRH TRPV1 TSC22D4 TSLIG3A TSPAN14 TSPAN2 TSSK3 TTYH2 TYROBP
UCN UCP2 UGT8 UNC5B UPK3A USP53 UST VAV1 VCAN VIP VPS37B VSIR VTN VWF VXN WDFY4 WDR76 WNK1 WNT10A WNT2 WNT7B WNT8B WSCD1 YBX3 ZCCHC24
ZFTA ZNF358 ZNF496 ZNF536 ZNF691 ZNFX1

Set: GSE218580_1_v_2_fentanyl_mouse
control vp biol rep ventral pallidum sex male bulk rpl22ha aav rg cre ribotag mouse line vs habneula projecting vp biol rep ventral pallidum sex male hb proj rpl22ha aav rg cre ribotag mouse line (RummaGEO, )
Study: GSE218580
Link: https://rummageo.com/term-search?q=GSE218580
